ZNF667
Homo sapiens, CM4AI KOLF21J CRISPRi Gene Perturbation Atlas, Harmonizome

Up-regulated genes (276):
ABCA13, ABCA9, ACHE, ACOX2, ACTG2, ADAD2, ADM2, AFF1, AIFM3, AKAP14, ALAS2, ALG11, ANKMY2, ANKRD53, ANKRD63, ANXA8, APOBEC3A, APOL5, ARSF, ARSH, ASCL3, ASPA, ATP11C, B3GALT1, B3GALT2,
BBOX1, BCL9L, BDKRB2, BTC, C15orf62, C1QTNF2, C22orf15, CA1, CALHM1, CAPG, CASQ1, CATSPERQ, CCDC17, CCDC177, CCDC190, CCDC9B, CCN5, CD1C, CD6, CD79A, CDHR4, CELA2A, CERS3, CFAP298, CFAP53,
CHRFAM7A, CHRNG, CLBA1, CLDN14, CLDN22, CLIC2, CLRN2, CNIH4, COL11A2, COLEC11, CPNE5, CPPED1, CPSF3, CRYGN, CSDC2, CSF1R, CXCL2, CYB561D1, CYP26B1, CYP27A1, CYP3A4, DCTPP1, DDX17, DGCR6, DHDDS,
DMRTC1, DNAJC13, DRAXIN, EBI3, EDDM13, EMP1, ENKUR, ENOSF1, EPAS1, EPB41L1, EPPIN, ERC2, EREG, ERMN, F11, FAF2, FAM167A, FAM221B, FAM43A, FAM90A1, FBXL15, FBXL17, FCHO1, FGF18, FITM2,
FKBP1C, FKBP2, FOSL2, FOXD1, FOXJ1, GARIN2, GFY, GGT5, GJB5, GMFG, GNG3, GOLGA6C, GOLGA8T, GPBAR1, GPR12, GREP1, H3C14, HLA-DMB, HSD17B11, HSPB9, HTR3C, HTRA4, HYAL3, ICAM4, IGF2BP2,
IL17B, IL18, IL5, IQANK1, IQCC, IQCJ, ITPKB, IZUMO4, KCNA3, KCND1, KCNIP1, KCNJ5, KIRREL2, LAMB4, LARS2, LDLRAD3, LINC02798, LMX1B, LOC107986837, LOC730098, LPO, LRP1B, LVRN, LY86, MAB21L1,
MAGEA2, MAMSTR, MCTP1, MFAP4, MFAP5, MMP20, MRPL20, MTIF2, MTMR14, MUC1, MUC5B, MYH8, NGLY1, NHLRC1, NIM1K, NME5, NMRK2, NOXRED1, NPFF, NPIPA9, NPIPB7, NR1I2, NRSN1, NUBP2, NUDT18,
NUP210L, NUTM2D, OCA2, OPRM1, OR2A7, OR52P1, OR7C1, OVOL3, PAQR9, PARP16, PAX4, PCDHA8, PCDHB4, PCDHGA1, PCDHGA2, PCGF3, PCOLCE, PDZD4, PDZRN4, PGAM4, PHOSPHO2-KLHL23, PLA2G2C, PLCG1, POLR1F, PON1,
PPBP, PPM1K, PRDM1, PRODH, PRR20G, PRR29, PTGER2, PTPRC, PXDC1, RAB40AL, RASA2, RASA4, RBM38, REXO2, RGPD4, RHOXF2, RIOK3, SAPCD1, SEC11C, SERPINE3, SFSWAP, SLC23A3, SLC26A1, SLC35G5, SLC37A2,
SLC5A7, SNAI2, SPACA4, SPDYE6, SPINK14, SPMIP2, SRSF9, SSTR1, STIM1, STMN4, SUGP2, TAF1, TAS2R46, TAT, TBC1D26, TBC1D28, TCAP, TEX12, TFEB, TGM3, THSD8, TM4SF19, TM4SF20, TMEFF1, TMEM151A,
TMEM176A, TNIK, TNIP3, TPO, TPTE, TRIM59, TRIM72, TSSK1B, TTC36, TUBB1, UBAP1L, UBE2V2, VMA22, VWC2L, WDR64, WDR72, WEE2, XCL1, XRCC2, YAP1, ZBTB32, ZHX3, ZMPSTE24, ZNF687, ZNF804A,
ZSCAN26
